CPC008 A375 6H-tl hras24 brd-k93060291-10.0
Homo sapiens, Enrichr library LINCS L1000 Chem Pert

Set type: genes differentially expressed after treatment with a drug or compound
Resource: https://clue.io/

Up-regulated or higher (102):
- AASS (aminoadipate-semialdehyde synthase)
- ACTL7A (actin like 7A)
- ADARB1 (adenosine deaminase RNA specific B1)
- ADH5 (alcohol dehydrogenase 5 (class III), chi polypeptide)
- AGTPBP1 (ATP/GTP binding carboxypeptidase 1)
- AK2 (adenylate kinase 2)
- ALDOB (aldolase, fructose-bisphosphate B)
- AMT (aminomethyltransferase)
- ANGPT2 (angiopoietin 2)
- ANKLE2 (ankyrin repeat and LEM domain containing 2)
- ANKRD10 (ankyrin repeat domain 10)
- ANXA11 (annexin A11)
- APOOL (apolipoprotein O like)
- APP (amyloid beta precursor protein)
- AQP1 (aquaporin 1 (Colton blood group))
- ARHGAP35 (Rho GTPase activating protein 35)
- ARHGEF3 (Rho guanine nucleotide exchange factor 3)
- ARID5B (AT-rich interaction domain 5B)
- ART1 (ADP-ribosyltransferase 1)
- ATG13 (autophagy related 13)
- ATP1A1 (ATPase Na+/K+ transporting subunit alpha 1)
- ATXN10 (ataxin 10)
- BBX (BBX high mobility group box domain containing)
- BIRC2 (baculoviral IAP repeat containing 2)
- BTNL2 (butyrophilin like 2)
- C19orf53 (chromosome 19 open reading frame 53)
- C6orf62 (chromosome 6 open reading frame 62)
- CACTIN (cactin, spliceosome C complex subunit)
- CAND1 (cullin associated and neddylation dissociated 1)
- CARMIL1 (capping protein regulator and myosin 1 linker 1)
- CBLL1 (Cbl proto-oncogene like 1)
- CCND1 (cyclin D1)
- CD40 (CD40 molecule)
- CDC27 (cell division cycle 27)
- CENPC (centromere protein C)
- CEP76 (centrosomal protein 76)
- CHD8 (chromodomain helicase DNA binding protein 8)
- CHUK (component of inhibitor of nuclear factor kappa B kinase complex)
- CLDN7 (claudin 7)
- CNTN1 (contactin 1)
- COL10A1 (collagen type X alpha 1 chain)
- COPZ2 (coat protein complex I subunit zeta 2)
- CORIN (corin, serine peptidase)
- CPD (carboxypeptidase D)
- CYP2W1 (cytochrome P450 family 2 subfamily W member 1)
- DCAF11 (DDB1 and CUL4 associated factor 11)
- DDB1 (damage specific DNA binding protein 1)
- DDX52 (DExD-box helicase 52)
- DGCR11 (DiGeorge syndrome critical region gene 11)
- DHRS12 (dehydrogenase/reductase 12)
- DMTN (dematin actin binding protein)
- DTL (denticleless E3 ubiquitin protein ligase adapter)
- DVL1 (dishevelled segment polarity protein 1)
- DYRK3 (dual specificity tyrosine phosphorylation regulated kinase 3)
- EDA (ectodysplasin A)
- EMC7 (ER membrane protein complex subunit 7)
- EMG1 (EMG1 N1-specific pseudouridine methyltransferase)
- EML3 (EMAP like 3)
- EPHA3 (EPH receptor A3)
- EPS8L2 (EPS8 signaling adaptor L2)
- ERLIN1 (ER lipid raft associated 1)
- FAIM (Fas apoptotic inhibitory molecule)
- FGF8 (fibroblast growth factor 8)
- GHR (growth hormone receptor)
- GLO1 (glyoxalase I)
- GNAI3 (G protein subunit alpha i3)
- GPATCH8 (G-patch domain containing 8)
- GREM2 (gremlin 2, DAN family BMP antagonist)
- GRN (granulin precursor)
- GSK3A (glycogen synthase kinase 3 alpha)
- GTF2H2B (general transcription factor IIH subunit 2B (pseudogene))
- GTF2H3 (general transcription factor IIH subunit 3)
- HDGFL3 (HDGF like 3)
- HGD (homogentisate 1,2-dioxygenase)
- HLF (HLF transcription factor, PAR bZIP family member)
- HMOX2 (heme oxygenase 2)
- HOMER2 (homer scaffold protein 2)
- HSD17B11 (hydroxysteroid 17-beta dehydrogenase 11)
- ITGB3 (integrin subunit beta 3)
- KNL1 (kinetochore scaffold 1)
- LAP3 (leucine aminopeptidase 3)
- MMP1 (matrix metallopeptidase 1)
- MPC2 (mitochondrial pyruvate carrier 2)
- NSG2 (neuronal vesicle trafficking associated 2)
- PAX4 (paired box 4)
- PHKB (phosphorylase kinase regulatory subunit beta)
- PKP3 (plakophilin 3)
- PLCE1 (phospholipase C epsilon 1)
- PLK1 (polo like kinase 1)
- PLPBP (pyridoxal phosphate binding protein)
- POU5F1P4 (POU class 5 homeobox 1 pseudogene 4)
- PPP2R3C (protein phosphatase 2 regulatory subunit B''gamma)
- PRY (PTPN13 like Y-linked)
- PTK2B (protein tyrosine kinase 2 beta)
- RNGTT (RNA guanylyltransferase and 5'-phosphatase)
- RNH1 (ribonuclease/angiogenin inhibitor 1)
- SGF29 (SAGA complex associated factor 29)
- SORBS3 (sorbin and SH3 domain containing 3)
- TANK (TRAF family member associated NFKB activator)
- TLCD3A (TLC domain containing 3A)
- TNFRSF25 (TNF receptor superfamily member 25)
- UTP14A (UTP14A small subunit processome component)

Down-regulated or lower (58):
ADAMTS7, AGBL5, ANKRD36BP2, APMAP, ARHGAP25, ASB1, BCAR3, BCAT1, BEX4, BLMH, CACNA1I, CALM1, CCL5, CDC14B, CEP135, CFLAR, CISD1, CROCCP3, CTAG2, CTSE, DDX49, DPP6, DYRK1B, EGFR, EHMT1,
EI24, ENOPH1, ENPP1, FAM53B, FGFR2, GCNT3, GJB3, GNPAT, HLA-DRA, HROB, HTATSF1, HTR3A, IL16, IMPDH1, JMJD7, LPGAT1, LRRC15, LYRM1, MTERF3, NRIP2, NRIP3, OXCT1, PTPN1, SESN1, SLF2,
TAPBPL, TAX1BP1, USP6NL, ZNF783, ZNF821, ZNF83, ZNHIT2, ZNHIT6
